Set: diltiazem-1532
Species: Homo sapiens
Database: Harmonizome dataset CMAP Signatures of Differentially Expressed Genes for Small Molecules
Set type: small molecule perturbation
Association: gene-small molecule associations by differential expression of gene following small molecule perturbation
Measurement: gene expression by microarray

Increased expression (96):
AIRE, ANKRD12, ARL4C, B9D2, BAZ2A, CA5A, CDC14B, CEACAM5, CEP97, CHST5, CNTN1, CNTNAP2, COL3A1, CYP2B7P, DEPDC5, DHRS2, DHX34, DOK2, EFNB3, EMID1, ENTPD4, EPS8L1, ETV5, EVI5, FBXW10B,
FOXG1, GNA14, GPD2, GTPBP1, H2AC16, HSD17B6, ICAM1, ICAM4, IDUA, IMPG2, INHBE, INPP5B, KRT17, LILRA5, LPXN, LYZL6, MAP2K5, MED16, MED25, MFGE8, MPPE1, MTSS2, MYL4, MYOM2, NFATC1,
NPHP1, NR3C1, OLFML2A, OR1G1, PACC1, PARD6B, PBX2, PCDH9, POFUT1, POPDC3, PRKCQ, PTCRA, PVR, RALGAPA1, RSU1, SCAI, SCUBE3, SEC61A2, SFTPD, SLC24A2, SLC25A23, SLC2A9, SLC46A3, SLC7A9, SPRY1,
SPTBN1, SYT5, TAB1, TDRKH, TENT5C, TNFAIP3, TUBA3C, UBE3A, USB1, USP36, VIPR1, WSCD1, YY2, ZBTB43, ZCCHC14, ZFYVE9, ZNF442, ZNF518A, ZNF532, ZNF747, ZNF79

Decreased expression (97):
- ABHD4 (abhydrolase domain containing 4, N-acyl phospholipase B)
- ACTR3B (actin related protein 3B)
- AHDC1 (AT-hook DNA binding motif containing 1)
- ARHGDIG (Rho GDP dissociation inhibitor gamma)
- ARMC6 (armadillo repeat containing 6)
- ATAD3A (ATPase family AAA domain containing 3A)
- ATG2A (autophagy related 2A)
- BAGE (B melanoma antigen)
- BBS7 (Bardet-Biedl syndrome 7)
- C1orf105 (chromosome 1 open reading frame 105)
- CBX4 (chromobox 4)
- CHKB (choline kinase beta)
- CILK1 (ciliogenesis associated kinase 1)
- CLCF1 (cardiotrophin like cytokine factor 1)
- CLCN5 (Cl-/H+ antiporter 5)
- CLN6 (CLN6 transmembrane ER protein)
- DENND4A (DENN domain containing 4A)
- DNMT3A (DNA methyltransferase 3 alpha)
- EDEM1 (ER degradation enhancing alpha-mannosidase like protein 1)
- ENTREP1 (endosomal transmembrane epsin interactor 1)
- ERCC4 (ERCC excision repair 4, endonuclease catalytic subunit)
- F2R (coagulation factor II thrombin receptor)
- FAM86C1P (family with sequence similarity 86 member C1, pseudogene)
- FBXL6 (F-box and leucine rich repeat protein 6)
- FER (FER tyrosine kinase)
- FOSL1 (FOS like 1, AP-1 transcription factor subunit)
- GPR87 (G protein-coupled receptor 87)
- GSTA4 (glutathione S-transferase alpha 4)
- GTPBP2 (GTP binding protein 2)
- H2AC14 (H2A clustered histone 14)
- H2AC8 (H2A clustered histone 8)
- IL17RA (interleukin 17 receptor A)
- IRF2BP1 (interferon regulatory factor 2 binding protein 1)
- KLC2 (kinesin light chain 2)
- KLHL25 (kelch like family member 25)
- KRI1 (KRI1 homolog)
- LGALS4 (galectin 4)
- LIME1 (Lck interacting transmembrane adaptor 1)
- LNPEP (leucyl and cystinyl aminopeptidase)
- LOC257152
- LOC642236
- LRFN3 (leucine rich repeat and fibronectin type III domain containing 3)
- MAN2C1 (mannosidase alpha class 2C member 1)
- MAP1S (microtubule associated protein 1S)
- MBTD1 (mbt domain containing 1)
- MCMBP (minichromosome maintenance complex binding protein)
- MCOLN3 (mucolipin TRP cation channel 3)
- MVP (major vault protein)
- MYO19 (myosin XIX)
- NACA4P (NACA family member 4, pseudogene)
- NDE1 (nudE neurodevelopment protein 1)
- NEK11 (NIMA related kinase 11)
- NPIPB3 (nuclear pore complex interacting protein family member B3)
- NPL (N-acetylneuraminate pyruvate lyase)
- NT5C (5', 3'-nucleotidase, cytosolic)
- OLFML3 (olfactomedin like 3)
- PAFAH2 (platelet activating factor acetylhydrolase 2)
- PARP16 (poly(ADP-ribose) polymerase family member 16)
- PDPR (pyruvate dehydrogenase phosphatase regulatory subunit)
- PIM1 (Pim-1 proto-oncogene, serine/threonine kinase)
- PIP5K1C (phosphatidylinositol-4-phosphate 5-kinase type 1 gamma)
- PITPNM1 (phosphatidylinositol transfer protein membrane associated 1)
- PLCXD1 (phosphatidylinositol specific phospholipase C X domain containing 1)
- PLXNA3 (plexin A3)
- PODXL2 (podocalyxin like 2)
- POLR1G (RNA polymerase I subunit G)
- PTTG3P (pituitary tumor-transforming 3, pseudogene)
- PYCR3 (pyrroline-5-carboxylate reductase 3)
- RAB30 (RAB30, member RAS oncogene family)
- RHBDD3 (rhomboid domain containing 3)
- RNF31 (ring finger protein 31)
- SKA1 (spindle and kinetochore associated complex subunit 1)
- SLC35C1 (solute carrier family 35 member C1)
- SLC3A1 (solute carrier family 3 member 1)
- SLC41A3 (solute carrier family 41 member 3)
- SP1 (Sp1 transcription factor)
- ST3GAL5 (ST3 beta-galactoside alpha-2,3-sialyltransferase 5)
- TFF2 (trefoil factor 2)
- THRAP3 (thyroid hormone receptor associated protein 3)
- TMPRSS2 (transmembrane serine protease 2)
- TMSB15A (thymosin beta 15A)
- TNFRSF11A (TNF receptor superfamily member 11a)
- TOM1 (target of myb1 membrane trafficking protein)
- TRABD (TraB domain containing)
- TRAPPC13 (trafficking protein particle complex subunit 13)
- TRAPPC14 (trafficking protein particle complex subunit 14)
- VEGFB (vascular endothelial growth factor B)
- VPS54 (VPS54 subunit of GARP complex)
- XAB2 (XPA binding protein 2)
- XPNPEP3 (X-prolyl aminopeptidase 3)
- ZBTB22 (zinc finger and BTB domain containing 22)
- ZCWPW1 (zinc finger CW-type and PWWP domain containing 1)
- ZNF227 (zinc finger protein 227)
- ZNF280D (zinc finger protein 280D)
- ZNF480 (zinc finger protein 480)
- ZNF768 (zinc finger protein 768)
- ZNF816 (zinc finger protein 816)
